Gene list: PPP6R3
Species: Homo sapiens
Database: Harmonizome dataset LINCS L1000 CMAP CRISPR Knockout Consensus Signatures
Description: protein phosphatase 6, regulatory subunit 3. Protein phosphatase regulatory subunits, such as SAPS3, modulate the activity of protein phosphatase catalytic subunits by restricting substrate specificity, recruiting substrates, and determining the intracellular localization of the holoenzyme. SAPS3 is a regulatory subunit for the protein phosphatase-6 catalytic subunit (PPP6C; MIM 612725) (Stefansson and Brautigan, 2006 [PubMed 16769727]).[supplied by OMIM, Nov 2010] (NCBI Entrez Gene Database, 55291)
Link: https://ncbi.nlm.nih.gov/gene/55291
Set type: gene perturbation
Association: gene-gene associations by differential expression of gene A following perturbation of gene B
Measurement: gene expression by L1000 assay

Increased expression (250):
LTBP1 SIRT3 FST ADIRF KRT19 INSIG1 CD9 EFEMP1 DCK STEAP1 RESF1 FGFR3 RPA3 F2RL1 SLC37A4 COMP SLC3A1 SAMSN1 CEBPA CLC BGN ZBTB18 GCHFR FBXO3 EREG
HTRA1 POLE2 ADD3 APOBEC3G PLAAT4 LSM2 WASF1 PRPF4 HOXC6 NUSAP1 MGAM FOXC1 NAT1 ANPEP IFRD2 CRYL1 TMT1A GGH LEPR P4HA1 TMEM38B DCXR PSPH MPC2 TOB1
TXNDC9 MAD2L1 ITGAE CBX3 AOC1 COMMD8 ADK CFI ZNF395 RLIG1 DYNLT1 LCN2 PPA2 KRCC1 ATF1 HMGB1 NUDT6 VAMP8 UAP1 HMGN4 PLBD1 G0S2 GPN3 EVI2A VCAM1
LYPLA1 FPR1 DEFA4 SUMO3 APOM ZNF423 SPINT2 S100A2 STXBP2 ZNF329 BPGM OIP5 AKR1C3 SMC1A HSD17B8 S100A12 RMI1 BMI1 FOLR1 RFC4 AEBP1 CALB1 MMD TMEM50B CDC42
UBE2E3 CTSZ SYBU FKBP14 APOC1 NDRG1 BANF1 TECR CD2 LACTB2 KANSL2 CRIPT TRAM1 CAPZA2 RWDD2B FCN1 LYZ CKS2 NUP54 SRSF3 WTAP PLEKHF2 HSPA13 SPTSSA PSMD10
TEX30 SLC1A1 CNIH4 EAPP ADH5 PBK POLE3 ITGBL1 LOX BAD ALDOB RNF5 PPP2R3C TXNIP HADHA VTCN1 SSBP1 POLB BIRC5 TPM4 ACAT2 SELENOT TMEM14B THBS1 METTL18
NSMF RIDA ITPR3 FCGRT RAD51AP1 COA1 PDCD4 IGFBP1 TMEM106C SSBP2 SSX2IP TMEM126B PRRC2A FABP1 HDHD3 ALG5 SAC3D1 YEATS4 CDK1 GUK1 APOA2 BPHL NSL1 LTF PRKCI
MAT2B NINJ2 HOXC10 SORL1 MOCS2 SPC25 AKAP7 STK17A IFITM2 CDCA4 DCPH1 LIPT1 AHSG LGALS3 LYPD1 RAD23B BMP6 CCNE2 GRK2 RBBP8 TMEM106B ANKRD49 REG1A KHK HPF1
CRYZ PXMP2 CCNI ARFGAP3 SKP1 DPEP1 ACTR6 OLFM4 THAP9-AS1 PAK1IP1 SNRPG PTBP3 CCNA2 RPS5 DBF4 CNBP CAMP GNLY LSM6 HP CTSV NPM3 MAFB FCGR2B HS2ST1
TMEM47 COMMD3 CEACAM8 GGPS1 SLC27A5 CYP4F3 ID1 APIP ARID4A GIN1 H1-0 HERPUD1 ING2 PSMA6 DNMT3A FOXD1 C1D RIT1 DHRS3 IFI30 ITGB3BP NQO2 TSPAN6 THAP1 MDFIC

Decreased expression (249):
ATP6V1D, IFI27, RPS4Y1, COG7, CHGB, LGALS3BP, A2M, FABP4, HSPB8, TENT5A, IRS2, HSPA1A, DNAJA3, SFRP1, MX1, MVP, COL15A1, ACTG2, EPB41L3, DLK1, PROM1, GNAS, CXCL13, TCTA, APOD,
ABLIM1, RHOBTB3, PRAME, GREB1, MAGEA3, GNAI1, NPIPB3, IFIT3, MLPH, PAPSS2, EGR2, RFTN1, ADAMTS5, IFI44L, NFATC3, OXTR, NEBL, EEF1A2, CD40, ZKSCAN1, AZGP1, KLF4, RGS5, MYBPC1, TIMP1,
ISG15, GOLGA8H, SEZ6L2, MTUS1, NFASC, EIF1AY, CD36, CA2, TM9SF3, GRIA2, GSN, SASH1, CADM1, TGFBR3, SAMD4A, EGR1, RABEP2, IFIT1, TTN, KLHL41, FHL1, ELAPOR1, SULT1C2, ACTA1, MX2,
LAMP3, HSPA2, CPE, EDN3, AKR1B10, PLA2G4C, CXCL10, HSP90AB1, RET, ZMAT3, RELB, GCNT3, VLDLR, NID1, ACSL1, MICAL1, RRAGD, JMJD6, PLPP3, GPNMB, MACF1, OAS1, LUM, IL6, PLCB4,
GAPDH, C3, CAPN3, CDKN1A, RND3, CD93, SOCS1, MSMB, IRF9, PLEKHA5, ZNF91, MITF, FLT1, IFI6, OAS3, MARCHF3, PCLO, FXYD6, FMO2, CLCA4, GALC, NEAT1, TRAF3IP2, BPIFA1, DYNC1LI2,
ITIH5, SOBP, OXA1L, IER5, BEX1, MYOF, CRYAB, ADH1B, SP110, PCSK1, HSPH1, PACSIN2, ENPP2, HMOX1, MUC5B, KRT81, C1S, TBX3, PTGER4, CRABP1, TRIM22, MAGI2, PIK3CD, ECM1, IKBKE,
SERPINB4, TLK2, MAP7, UQCRC2, LDB3, FMOD, PDXDC1, CEACAM5, MAGEA12, HOPX, CDH5, USP18, ENTREP1, PEG10, OGN, RSAD2, LITAF, SEC14L1, NRCAM, FGF13, HMGCS1, SPAG16, SEMA6A, TNNC2, ATP6AP1,
SIDT2, NBEA, PLXND1, IRF8, AQP1, SH3BGRL, GTF3C1, IRS1, GJA1, DIO2, GAB2, ZC3H12A, ARHGAP17, GABRP, MAGEA4, ISG20, KCNK3, OAS2, CKM, VCL, KLF6, SRSF5, QPCT, CALML5, CCN2,
KIF3B, SMPX, KRT14, WIF1, SETD5, ACTC1, CDIPT, STX16, INA, RGS16, CEP15, PLK2, ZFYVE26, DST, AHSA1, PKD1P1, NCALD, IRF7, DRAM1, GPRC5B, DEFB4A, FOXO1, MYL2, PTPRN2, RNF125,
IGF1, INSR, NR4A3, IGF2R, LPP, CREB3L1, COL4A1, BTBD3, NT5C2, ZDHHC11, AMOTL2, CHI3L2, TNFAIP3, STAT3, TTC39A, KCNJ2, RTN2, ADCY9, DNAJB2, CH25H, H2BC5, NR4A1, TMCC1, SIRPA
